Gene set: Diphenidol-300 mg/kg in Water-Rat-Heart-5d
Species: Rattus norvegicus
Database: Enrichr library DrugMatrix
Set type: genes differentially expressed in rat or human cells and tissues after a compound
Resource: https://ntp.niehs.nih.gov/drugmatrix/

Up-regulated or higher (276):
Obscn, Crat, Rps6, Rack1, Psmc4, Gfpt2, Tcp1, Ifngr1, Acsl1, Trim72, Pdlim3, Hspb8, Dhrs7c, Rapgef5, Tarbp2, Uqcrc2, Ivns1abp, Hprt1, Atp5po, Nlgn2, Cavin3, Ptp4a3, Phb2, Dab2ip, Bola1,
Pitpnb, Cops4, Serping1, Anxa1, Fmc1, Nsun2, Cryab, Zfp36, Selenow, Tle5, Cdv3l1, Gstp1, Jun, Cox5a, Slain2, Tmed7, Slc4a3, Acvrl1, Emc10, Fhl1, Jtb, Selenop, Emc3, Psmd2, Gda,
Cidea, Pdlim4, Usp2, Ucp2, Cisd3, Eif5, Nnt, Hmox1, Slc25a4, Ttc19, C1h11orf58, Herpud1, Bnip1, Gipc2, Acadl, Rps19, Baiap2, Plekhf1, Resf1, Doc2g, Agrn, Msrb1, Stat3, Adam15, Prdx1,
Arrdc2, Pln, Hadhb, Nek7, Coq10a, Fam76a, Ndufa10l1, Pla2g4a, Fh, Rps15, Eif4a1, Cd63, Bckdhb, Fxyd2, Atp1b1, Ppp1cb, Gclm, Psmc1, Idh3g, Gpihbp1, Phospho1, Atp6v1f, Klhl41, Sptbn1, Tnni3,
Calm2, Rangrf, Rheb, Id1, Hspb7, Hspa8, Kat2b, Depp1, Itpa, Cyp4b1, Smim7, Arl6ip5, Cd14, Acad8, Junb, Timm23, Smad5, Rpl10a, Adora1, Spry1, Ola1, Gadd45a, Apoe, Tbc1d2b, Nfkb1,
Dusp11, Itgb1bp2, Tnip1, Acadvl, Penk, Prps1, Kmt2b, Pola2, Ybx3, Rpl10, Tnfrsf12a, Klf9, Ramp2, Txnip, Arl1, Nop53, Prdx2, Dnajc15, Mmp14, Rraga, Mypn, Fam107a, Nedd8, Clns1a, Wipf3,
Zfp36l2, Pccb, Plat, Fth1, Pfkm, Eps8, Urgcp, Sult1a1, Psmd6, Ier2, Scn1b, Isg20l1, Palm2akap2, Anxa5, Bola3, Mtarc2, Abra, Npm1, Use1, Naxe, Ppp3r1, Csrp3, Vps25, Tmem82, RGD1564906,
Unc5a, Fkbp5, Cspg4, Eif2s1, Pcca, Dcn, S100a9, Psmd12, Bag3, Fos, Npy, Cyb561, Rps3a, Dsp, Macrod1, Enc1, Ldhb, Araf, Cebpd, Lrg1, Anxa2, Psmb3, Pdk4, C1qb, Capg,
Urod, Clic5, Fam111a, Ppp1r18, S100a1, Cog2, Cd36, Ppp2ca, Eif4e, Tmed2, Zfand6, Ppp1cc, Coq7, Pdrg1, Xirp1, Ap2m1, Fgf9, Rpl12, Acadm, Eif4ebp1, Tsc22d1, Pgp, S100a4, Acads, Bsg,
Cpt2, Alpk3, Slc25a3, Tgm2, Cox17, Ctsd, Timm8a1, Grpel1, Pdpk1, Lyve1, Ctbs, Irf9, Jade1, Psmc2, Nipsnap1, Psmd11, Srsf5, Echs1, Fgl2, Sesn1, Ndufb10, Timp4, Ctla2a, Mlycd, Atp5mc2,
Tbce, Pnpla2, Pmpca, Cox6a2, Itm2c, Actn2, Ephx2, Lmcd1, Tmem14c, Ppif, Anp32e, Grn, Alas1, Dcxr, Bri3, Atf3, Samm50, Slc16a1, Psme1, Clpp, Odc1, Sertad1, Pkp2, Vim, C1qc,
Entrep1

Down-regulated or lower (323):
Acot13, Acta2, Actr10, Adora3, Adprhl1, Adsl, Agl, Akt1, Alas2, Aldh6a1, Amfr, Apln, Arf4, Arf5, Arfrp1, Arid2, Arl8b, Atp2b1, Atp5f1a, Atp5f1c, Atp5f1d, Atp5mc1, Atp5mc3, Atp5pb, Bmal1,
Btbd1, Btf3, Bzw2, C1qa, Canx, Casq2, Cav1, Cavin1, Cbx6, Ccdc141, Ccng1, Ccni, Ccnt2, Cd74, Cdc42, Cdc50a, Cfap20, Cfl1, Chordc1, Chpt1, Churc1, Ciao2b, Cisd1, Ckap5, Ckm,
Clic2, Clpx, Col4a1, Col5a1, Col6a1, Col6a3, Cox8b, Cpd, Cpt1b, Cs, Cul3, Cuta, Cxxc5, Dars1, Ddx6, Dhrs1, Dlg1, Dnaaf9, Dnaja2, Dnpep, Dram2, Dusp7, Dync1i2, Dynll1, Dyrk2,
Eef1b2, Eef1g, Eef2, Egln3, Eln, Esd, Fads3, Fam162a, Fblim1, Fermt2, Fhl2, Fitm1, Fstl1, G0s2, Gask1b, Gbe1, Gdi2, Gja1, Glul, Gnb1, Gsta2, H2az2, Hadh, Hcfc1r1, Hhatl,
Hibadh, Hk1, Hmga2, Hmgn1, Hnrnpk, Hopx, Hsbp1, Hspa5, Hspb3, Hspbp1, Hspe1, Htra3, Idh3a, Igfbp5, Immt, Inpp5a, Irx4, Kank1, Kcnj8, Kdelr1, Kiaa1191, Lamb1, Lamp1, Lamtor2, Laptm4b,
Larp4b, Ldha, Ldhal1, Lenep, Lix1l, Lman1, LOC120102456, LOC685548, LOC690109, Loxl1, Lrrc4b, Lsm14a, Lsm5, Ltbp4, Magt1, Manf, Marchf6, Marcks, Mavs, Mcrip2, Mdh1, Mdh2, Me3, Mfge8, Micos10,
Mims1, Mlip, Mmp15, Morc3, Mpc1, Mrfap1, Mrpl11, Mrpl41, Mrps16, Mrps30, Mrps35, Mrps7, Mtmr2, Mtx2, Myadm, Myadml2, Mybpc3, Myl3, Mylk3, Nap1l4, Ndufa3, Ndufa5, Ndufb5, Ndufb7, Ndufb8,
Ndufs2, Ndufv2, Nek9, Nexn, Nfib, Nisch, Nme2, Nptn, Nptxr, Nrep, Nudt21, Nudt4, Osbpl9, Pabir1, Pacc1, Pacsin2, Pcbp1, Pdia3, Pecr, Perp, Pfdn5, Pgam1, Pgk1, Pkdcc, Pmvk,
Pnrc1, Popdc2, Ppm1a, Ppp1r14c, Ppp1r3c, Ppp2cb, Prph, Psenen, Psma4, Psmb7, Ptpn11, Pum3, Pxdn, Pxmp2, Qki, Rab21, Rab3a, Rab5if, Rad23b, Raly, Rbbp7, Rbms2, Rbpms2, Rcan2, Rere,
Retreg1, Retsat, Rexo4, RGD1563521, Rgs5, Rhoc, Rhot1, Rnase4, Rnasek, Rnf114, Rnf130, Rnpep, Rpl23, Rpl29, Rpl6, Rps10, Rps11, Rps20, Rps8, Rpsa, Rrad, Rtl8a, Rufy1, S100a16, Sdcbp,
Sdhb, Sdhd, Secisbp2l, Selenof, Serf2, Sfr1, Sh3bgr, Slc38a2, Slc4a1ap, Smap2, Smpd1, Smyd2, Snw1, Sod1, Son, Sorbs1, Sparc, Sparcl1, Spink8, Stard7, Stau2, Stmn1, Stt3b, Swi5, Sypl1,
Tacr1, Tagln, Tagln2, Tardbp, Tceal8, Tcf4, Tfrc, Thada, Tigar, Timm10, Tjap1, Tjp1, Tmcc2, Tmem147, Tmem204, Tmod1, Tmod3, Tnfsf12, Tob2, Tpm1, Tpm2, Tpm4, Tppp3, Tpt1, Tsc22d4,
Tsen34, Tspan3, Ttn, Ttyh3, Tubb4b, Tubb5, Txn1, Ube2j2, Ubqln4, Ugp2, Uqcrh, Vdac3, Vegfa, Vegfb, Vps51, Wdr1, Wls, Wsb2, Ywhah, Zc3h15-ps3, Zeb1, Zfp36l1, Zfx
